A549 DISULFIRAM 10NM 24H
Homo sapiens, Enrichr library Sciplex Drug Perturbation Signatures 2025

Set type: genes differentially expressed after treatment with a drug or compound
Resource: https://jaspar.elixir.no/

Up-regulated or higher (500):
AAK1, AARS1, ABI2, ABLIM1, ACACA, ACLY, ACSL3, ACTG1, ACTN1, ACTN4, ADAM9, ADGRG6, AFG2A, AFTPH, AGTPBP1, AHCTF1, AKAP12, AKR1C3, ANAPC11, ANKLE2, ANKMY1, ANLN, ANP32A, ANXA1, ANXA2,
APLP2, APRT, ARB2A, ARHGAP11B, ARHGDIA, ARID1B, ARPC3, ASAP1, ASCC1, ASCC3, ASH1L, ASPH, ASPM, ATAD2, ATAD5, ATL2, ATP2B4, ATP7A, ATRN, ATXN10, B4GALT4, BARD1, BAZ1B, BCAP29, BCAP31,
BCL2L1, BDP1, BICC1, BPTF, BRCA1, BRD2, BRD3, BRI3BP, BRIP1, BSG, BTBD1, CAMKMT, CAMSAP2, CAND1, CAP1, CAVIN1, CBFB, CBX5, CCDC150, CCND1, CCND3, CCT5, CD46, CD81, CDC27,
CELSR1, CENPE, CENPF, CEP128, CEP295, CEP350, CHD6, CHSY1, CKAP2, CKAP5, CLASP1, CLASP2, CLIC1, CLIP1, CLSTN1, CLTC, CMSS1, CNTLN, COA1, COX4I1, COX6A1, COX8A, CPLANE1, CPNE4, CSDE1,
CSGALNACT1, CSNK2A2, CTPS1, CUL3, CUL4A, CYTH3, DARS1, DCAKD, DDX27, DDX56, DEK, DENND5A, DENND5B, DENR, DGKD, DGLUCY, DHDDS, DIAPH1, DIAPH3, DICER1, DIS3L, DIS3L2, DNAJB12, DNAJC5, DNMT1,
DOCK5, DPY19L1, DPYSL2, DRAP1, DSPP, DST, DTL, DTNB, DYNC1H1, E2F7, ECT2, EEA1, EIF4G1, EIF5B, ELF2, ELOVL5, EMP2, ENO1, EP400, EXT1, FAM120A, FANCC, FANCD2, FANCI, FAR1,
FAT1, FBXW11, FLNA, FLNB, FOXM1, FTH1, FTL, FXR1, G6PC3, GABRB3, GAPDH, GART, GCLM, GCNT2, GDI2, GGA2, GINS1, GK5, GLG1, GLIS3, GMDS, GNPDA1, GOLGA4, GPC6, GPR39,
GRIN2B, GSTP1, GTF2H3, GTF3C1, GTSE1, GXYLT1, H1-3, H4C3, HLCS, HMGB1, HMGCS1, HNRNPA2B1, HNRNPD, HSP90AA1, HSP90B1, HSPA8, HSPA9, IGF1R, IGF2BP1, IGF2BP3, IL18, ILF3, IPO9, ITGAV, JMJD1C,
JPT1, KANK2, KDELR1, KHDRBS1, KIF11, KIF14, KIF18A, KIF18B, KIF20B, KIF24, KIF4A, KMT2C, KNL1, KNTC1, KPNB1, KRT18, KRT8, KSR1, KTN1, LAMC1, LAPTM4B, LDHA, LGR4, LMAN2, LMO7,
LOC112694756, LRIF1, MACF1, MAP1B, MAP4, MBD5, MCM5, MCM8, MDN1, MED13, MED13L, MEGF9, MELK, METTL15, MGST1, MIB1, MIS18BP1, MKI67, MORC4, MPG, MPZL1, MRPL30, MRPS25, MSH3, MYADM,
MYO19, MYO9A, MYOF, NCAPD2, NCAPD3, NCAPG2, NEBL, NECTIN2, NEDD4L, NEDD9, NEIL3, NEO1, NFATC2IP, NLN, NOLC1, NOTCH3, NPAT, NPLOC4, NR3C1, NR6A1, NRCAM, NRIP1, NSD2, NSRP1, NT5C2,
NUP107, NUP133, NUP160, NUSAP1, OFD1, OLA1, OPA3, OSBPL1A, OSMR, OST4, OSTM1, PANK2, PAPSS1, PARD3, PARK7, PARPBP, PCCA, PCNT, PDCD11, PDE3A, PDIA4, PDS5A, PDSS2, PGK1, PHACTR2,
PHB1, PHF3, PI4KA, PIGN, PILRB, PITPNA, PKM, PKP4, PLP2, PMEPA1, PNPT1, POLA1, POLK, POLR1A, POLR2A, POLR2L, POLR3A, PPIB, PPP1R13L, PPP1R21, PRAG1, PRKCE, PRMT7, PRPF4, PRPF40A,
PRR11, PRRC2B, PRRC2C, PSMB7, PSMD1, PSMD14, PSMD5, PTGES2, PTMA, PTPN14, PTPRA, QSER1, RAB10, RABGAP1L, RAD18, RAD51B, RANBP9, RAP1GDS1, RBBP7, RBFOX3, RBM33, RFWD3, RHPN2, ROCK2, RPH3AL,
RPL11, RPL15, RPL23A, RPL27A, RPL29, RPL32, RPL38, RPL4, RPL7L1, RPL8, RPLP1, RPLP2, RPS11, RPS17, RPS2, RPS23, RPS6, RPS9, RPTOR, RRBP1, RTN3, RTN4RL2, RUSC2, S100A10, S100A6,
SAP130, SBF2, SCARB1, SCD, SCFD2, SEC11A, SEL1L, SELENOI, SEM1, SEMA4B, SEPTIN7, SET, SETD2, SETX, SFPQ, SFTPA2, SGPP1, SH3RF2, SHANK2, SIN3A, SIPA1L1, SKIC3, SLC12A2, SLC1A5, SLC25A17,
SLC35F3, SLC38A1, SLC39A11, SLC3A2, SLC45A4, SLF2, SMAD3, SMAD5, SMARCA4, SMC3, SMC5, SMG1, SMIM44, SND1, SNRPA, SNRPB, SNRPD2, SOCS6, SPC24, SPIDR, SPOPL, SPTAN1, SPTBN1, SPTLC2, SRBD1,
SRGAP2, SRPK1, SRRM2, SRSF11, STK24, SUZ12, TACC1, TACC3, TBC1D14, TBC1D5, TBK1, TCF7L2, TEAD1, TENT2, TEX10, THOC2, TK1, TKT, TM9SF2, TMBIM6, TMPO, TMSB10, TNPO3, TOP2A, TPD52,
TPI1, TPR, TPT1, TPX2, TRAF3, TRERF1, TRIM33, TRIO, UBAC2, UBAP1, UBE2G1, UBE2G2, UBL4A, UBTD2, UBTF, UCHL5, UCK2, UEVLD, UGGT1, UGGT2, UQCRC1, UQCRC2, USP14, USP34, USP7,
VCP, VGLL4, VIM, VKORC1L1, VMP1, VPS13A, VPS72, WAPL, WARS1, WDHD1, WDPCP, WDR62, WWC1, WWOX, XPO1, XRN2, YME1L1, YTHDC2, ZCCHC7, ZEB1, ZFAND5, ZFP36L1, ZFR, ZNF367, ZNF567

Down-regulated or lower (500):
WDR70, ELL2, AKT3, ATXN2, MPRIP, MAGED1, NAMPT, MCU, RNF19A, PPA2, INF2, LRP10, PABPC1, AOPEP, TTC6, ZNF207, BCAS3, DENND6A, LRP5, ABCC3, RPS6KA3, KRT81, GORASP2, PKN2, PTPRK,
SMOC1, RAP1GAP2, CPLX2, GALNT10, NR1D2, THOC1, BRAF, PPM1H, ELK4, HNRNPC, EPB41, MUC5B, ACOX1, BMPR1B, KANTR, DCUN1D4, CYP24A1, MGLL, MAPK1IP1L, BABAM2, LSM14A, PAPPA, PTPRJ, FBXO17, SERINC5,
TRIM37, PPP4R3A, DHX32, DSTN, SLC20A1, WDR44, YEATS2, KLF3, ABCC1, ABCC4, LITAF, APP, THSD7A, TMEM41B, USP53, CA12, LIMD1, PTEN, DLG5, BAIAP2L1, PER2, HDLBP, HM13, PATJ, COXFA4,
NBDY, SMOX, RNGTT, AIG1, RBM47, EXOC6, SH3RF1, TMCC1, HECTD4, GPHN, CCDC91, SMARCC1, RAB27B, COL4A5, ACBD5, LTBP1, POFUT3, CLIP4, SH3BP4, AGR2, LPCAT3, VIRMA, ST6GAL2, CREB1, R3HDM1,
UBE2H, SECISBP2L, RTN4, NDUFS1, RPL19, MAP3K14, PPP3CA, RAB2A, AGO3, NFE2L2, SMAD2, RBM6, STAU2, SLTM, MORF4L2, KIDINS220, RNF115, SHLD1, ATRX, IQCB1, MIA2, PPARA, CACNA1D, P3H2, L2HGDH,
PCDHB16, SLC2A13, PACS1, ABHD17C, PIAS1, ARHGAP32, STXBP4, TANK, NOSTRIN, TET1, YAP1, RPS16, TTC28, CEBPZOS, VASP, YWHAE, DNAAF9, ST3GAL2, TFPI, TPGS2, PCNX2, WDR59, PLAUR, TLN1, ADGRV1,
AFF4, RAP1B, DCP1A, TALDO1, MCM3AP, NTN4, COPA, ECHDC1, ACTR2, MYO15B, FOXP1, AGAP1, GSE1, ESRRA, NOVA1, CDR2, CCT4, NIPA1, ATE1, TNFSF15, KYNU, P4HB, DHRS7B, XRCC6, MYO1D,
EML4, VCAN, TM4SF20, SLC16A4, RRP12, LARS2, SLC38A9, KAT6A, CKAP4, ANKRD52, TBL1XR1, EAPP, RPLP0, EHBP1, ZFYVE16, HIF1A, PRKCSH, PBX1, TSPAN4, NUBPL, SLC25A2, TMEM123, FMNL2, ARHGEF28, LMAN2L,
SF3B1, KDM5B, MBTD1, B4GALT5, PDXDC1, TAOK3, ILRUN, CTSB, THSD4, UGDH, LEO1, SH3KBP1, ZBTB4, COG5, BICDL1, ATF7IP, TANC2, MFSD12, TMSB4X, ACIN1, CCDC14, TNS3, FNDC3A, TMTC2, VCL,
RBM39, PHF21A, MLPH, EFNA5, NDUFA10, PAPSS2, ZZZ3, MYO1E, UBE2D3, GRAMD1B, AKAP10, FILIP1, KIF13B, CDC42BPA, MTUS1, ARL15, STRN3, HECTD1, PHKB, ALDH3A1, VPS53, RARB, HDAC8, TNRC18, RETREG3,
AFF1, EIF4G2, ENAH, FBXL20, MMP24, IDI1, ITGA2, UBE2V2, USP22, ARIH1, KDELR2, FOXN3, ZNF721, TOP3A, ACYP2, SDCCAG8, LRMDA, CRIM1, WDR72, RB1, HNRNPA3, MACROD2, MYSM1, PHLPP1, SVIL,
ESCO1, DUSP5, TMC5, SUPT6H, PCNX1, DHRS3, YWHAZ, SENP5, GOLM1, MKLN1, FGG, NFIB, SP3, SIL1, DHTKD1, RIN2, D2HGDH, IRS2, UBE2E2, SCAMP3, TBCK, CST3, TTC17, NR2C1, LRRC23,
ATOSA, NUFIP2, PLPP1, LONP2, IMMT, ZFC3H1, SRSF4, JUP, PTPN12, GNE, CHGB, PDE4D, PTAR1, PABPC4, NRG1, SPECC1, PPM1D, RAD23A, PAN3, ZFP64, MICU1, LPP, PDE7B, RALGAPA2, ATP2B1,
ZBTB20, SNRNP200, ENTPD5, AVPI1, CDK13, ERC2, MON2, PHC3, UBA2, MAP4K3, TNKS, NBEA, CARNMT1, RNASEK, RPL12, CORO2A, VPS13B, LPGAT1, ZNF644, VPS8, FYCO1, PIGB, VPS13D, PDLIM5, ABHD18,
MDM2, USP36, MBTPS1, RAD23B, POU2F1, NCOA3, RASSF9, SCAF8, SCAPER, SQSTM1, ANK3, ZZEF1, ARHGAP26, HOMER2, PLCB1, PTBP1, CMIP, THRB, CST1, HACD2, CPPED1, GPRC5A, RAPH1, PTGR1, TPM4,
HSPB1, SGCD, CDYL, XRN1, ANKRD44, EPS8, DNM1, CNTN1, ZMYM2, CLIP2, SMG7, DUSP16, CNKSR3, RBL2, URI1, RARRES1, ETNK1, TGM2, GCNT3, APBB2, UBE2B, NR4A1, TACC2, PDE4B, MAML3,
ANAPC5, MINK1, SEC23IP, SEL1L3, GPX2, INPP4B, ZFHX3, ARHGAP5, ALDH3A2, ERCC1, NRP1, ARID4A, PIK3C2A, RABGAP1, XIAP, NCEH1, PARD3B, ARF4, LMNA, MPP3, ETF1, GPCPD1, USP9X, KMT5B, KATNBL1,
PPP3CB, MAST4, DCBLD2, SESTD1, ERC1, NR4A2, NAA50, ATP1B1, FRMD3, MTREX, BHLHE40, RICTOR, PROC, SPNS1, MYO10, EVI5, SNX6, LPAR1, SKIL, NFAT5, DNAJB14, RPS3, MTHFR, ARFGEF2, GIPC1,
ITGB1, BMERB1, KDM2A, TBC1D8, FA2H, TLK1, TGFBI, CLDN2, GYS1, MAP2K4, ARHGAP35, RAB6A, TNS4, AKAP8L, OPHN1, RASAL2, UBAP2, GRAMD1A, ARHGAP18, KCNT2, FCGBP, FN1, PAQR5, KLF6, PTPRM,
SCAF1, DHX9, EPN2, PRKCA, POC1B, SHLD2, FAM107B, MAP7, TSPAN14, PTGS2, NQO1, PPM1A, COL27A1, CUX1, VPS54, TM4SF4, LLGL2, SLC23A1, TULP3, RCOR1, RPS18, NDUFAF6, TNFRSF10D, ALCAM, SIPA1L3
